Set: CRCGN015_MCF10A_48H:K02
Species: Homo sapiens
Database: Harmonizome dataset Carcinogenome Chemical Perturbation Carcinogenicity Signatures
Description: 2,4-dichlorophenol 33.1 um perturbation at 48 h in MCF10A (Carcinogenome)
Set type: small molecule perturbation
Association: gene-small molecule perturbation associations by differential expression of gene following small molecule perturbation
Measurement: gene expression by L1000 assay

Increased expression (15):
FPGS, IGHMBP2, MRPS22, ATRAID, KLHL21, ZNHIT3, REPS2, CLCNKB, RAB30, IGLL1, DERL2, OARD1, CLCNKA, TXNL4B, MAP3K4

Decreased expression (14):
- MAP4K4 (mitogen-activated protein kinase kinase kinase kinase 4)
- MLEC (malectin)
- ALDH7A1 (aldehyde dehydrogenase 7 family member A1)
- CANT1 (calcium activated nucleotidase 1)
- DDX10 (DEAD-box helicase 10)
- VAT1 (vesicle amine transport 1)
- DUSP6 (dual specificity phosphatase 6)
- MAFF (MAF bZIP transcription factor F)
- HMG20B (high mobility group 20B)
- ZNF106 (zinc finger protein 106)
- TAOK3 (TAO kinase 3)
- STARD3 (StAR related lipid transfer domain containing 3)
- MTMR11 (myotubularin related protein 11)
- LINC02762 (long independently transcribed non-coding RNA 2762)
